Gene set: IFI16
Species: Homo sapiens
Database: Enrichr library LINCS L1000 CRISPR KO Consensus Sigs
Set type: genes differentially expressed after knockdown, knockout, mutation or overexpression of the named gene
Resource: https://maayanlab.cloud/sigcom-lincs/#/Download

Up-regulated or higher (247):
ABCC3 ACAA2 ACTN1 ADARB1 ADCY2 ADM AHDC1 ALOX5AP ANPEP ANXA6 APH1A AQP3 ARL4C AURKB AUTS2 BAX BBOX1 BCAT2 BGN BIRC5 BNIP3 BPI C1GALT1 CA12 CALML3
CALR CAVIN1 CD248 CD320 CD3D CD69 CD84 CD8A CD9 CDH11 CDH17 CEACAM8 CEMIP CENPB CENPE CHI3L1 CHST2 CHST7 CIAO3 CKAP4 CKB CLCA2 CLEC5A CLIP2 CNN3
COL1A2 COL3A1 COL5A1 COL6A3 CORO1A COXFA4L2 CPA3 CRABP2 CST7 CTNND1 CTSD CTSZ CXCL3 DEFA4 DIPK1A DLGAP4 DLK1 DNMT3A DSC3 DSG3 DUOX2 DUSP2 EFEMP1 EFNB2 EHD2
EIF1AY ELN EMX2 ENC1 ENG ENO2 EPHB3 EPS8L2 ETHE1 EXT1 FADS2 FBN2 FCGBP FGFBP1 FSCN1 FST FSTL1 GABRP GALNT1 GFAP GJA1 GLO1 GSTA4 GSTP1 GTF2IRD1
HAS2 HLA-DQB2 HNRNPA0 HOPX HPCAL1 HS2ST1 HSPB1 HTRA1 IFNAR1 IGFBP2 IGLL1 IL2RG INHBB IPO13 ITGA8 ITGAE JAG1 KIF20A KRT1 KRT13 KRT14 KRT15 KRT16 KRT5 KRT6A
KRT6B KRT81 LAMB1 LAPTM5 LBH LCN2 LMNB2 LOX LOXL1 LSS LTF MARCKS MARCKSL1 MBOAT2 MED24 MEIS2 MEST MIOS MLLT3 MMP12 MMP8 MMP9 MXRA7 NBAS NEDD9
NETO2 NFATC3 NME4 NOTCH1 NOTCH3 NOX1 NPR3 NR2F1 NREP NT5DC2 NTS NUCB1 NUSAP1 OLFM4 P3H2 PCOLCE2 PDE4D PDGFRB PFKL PFN1 PI3 PKM PKP1 PLPP3 PLXNA1
PNMA2 POLR2L POU2AF1 PRG2 PRKCA PRKD3 PRR16 PRTN3 PTK2B PTPRK PTX3 RBM8A RFNG RFTN1 RGS4 RRAGA S100A8 S100A9 SDC1 SELENBP1 SERPINB2 SERPINB5 SERPINE2 SHB SHISAL1
SIRT3 SIX2 SLC2A5 SLC47A1 SLC6A8 SMAD7 SOX9 SPARC SPINK5 SPRED2 SPRR1B SPRY1 SPRY4 SRC SRD5A1 SRGN STAP1 SUMO3 SUPV3L1 TCF7L1 TEX261 TGFB1I1 THOC6 THY1 TIMM22
TIMP3 TLK2 TMEM14A TMEM158 TPM4 TPSB2 TRIB2 TRIM29 TTC3 UBE2M VASP VCAM1 VEGFA VPREB3 VSNL1 WDR7 WNT5B XCL1 XYLT1 ZFHX4 ZNF274 ZNF395

Down-regulated or lower (247):
CTTN, KRT19, ATP6V1C1, CTSS, SYBU, CYP2E1, SERPINA5, ALDH1A1, HECA, ATP1A2, LEPROT, EXOSC4, CD55, RAB11FIP1, CHRDL1, CXCL12, L1CAM, HAL, HSPB8, MOB4, TF, SLC19A2, ISG15, KRT18, MANSC1,
BIRC3, FGL2, IFI6, BIK, COBL, ADH1C, POP7, MT1HL1, SLC30A1, RAB9A, SULT1A1, ECM2, HSD17B2, GAS7, C3, SLC38A1, DEFB1, BST2, RBM47, RNF128, PON2, TFAP2C, TLR4, FGF13, SST,
SHTN1, MOCOS, ITGB3, ITIH5, FKBP5, LBP, REEP1, LUM, DNAJA3, MS4A6A, TFPI, NPY1R, MT1M, OLFM1, MICB, TRAM1, TCIM, DCPH1, COL15A1, EEF1A2, CFI, UBE2B, COL14A1, PNN, NAAA,
DNAJC6, STOM, SERPINA3, GULP1, ZNF721, TSPAN13, HSBP1, CXCL8, MT1F, EIF5B, ARG2, SLC26A2, TGM2, TPBG, BEX4, G0S2, NOTCH2NLA, MT2A, SYT1, RPS6KA5, MT1X, PRKCZ, PLAAT3, ALDH1A3, HHEX,
GPX3, PRNP, ETNK1, STXBP2, EPCAM, ITPR3, CTSC, RNFT1, ALB, CST3, CYBA, FOSB, PLA2G2A, SLC38A2, CD163, ADH1B, PDZD2, MT1E, MS4A4A, MGP, STK10, ANKS1A, DUSP5, PDCD4, ARHGEF3,
SNX10, ARHGAP29, RXYLT1, GAD1, KRT8, CRP, TNFSF10, EGR2, PRKAR2B, NLGN4X, PSAP, SLC1A1, EIF5A, FXYD3, ADO, IFIT1, CDKN1C, CES1, DCN, MT1G, NBPF10, CFB, AHNAK, SERPINA1, SAMHD1,
DDIT3, SP110, AKAP12, RUFY3, HERPUD1, ERGIC2, IL6ST, GLCE, SORBS1, NUDT4, TMBIM1, CYB5R2, CD302, CLU, ZMAT3, PTER, EPB41L3, BAZ2B, EMP2, AZGP1, MT1H, LMO2, GOLGA8A, OPHN1, TRIP12,
ELL2, GRB14, DNAJB9, CPVL, NR4A2, SAT1, SLC7A7, DMTF1, ATF3, HSPA1A, GSTM3, ADIRF, AP1S2, PEG3, BTG2, IGF2BP3, MINDY1, CHN2, CFH, TPPP3, GDE1, CPE, MAFB, FIS1, ASPN,
TAC1, ABHD3, QKI, MAP1LC3B, GABARAPL1, TSPAN8, ENPP4, WFDC2, KMT5B, IFI27, IRF8, TLR2, ELF1, CPM, GC, KLF4, RBP1, TRIM22, CADM1, FRY, IRS2, RASSF2, GCH1, TSC22D1, IFI44L,
ABCA8, LRRFIP1, HTATIP2, C4BPA, TMT1A, PICALM, EGR3, VAMP8, AHR, CDS1, ZBTB20, CPD, HTR2B, NRBF2, CDKN1A, CD14, BRD2, PTGIS, MCL1, ANXA5, HERC5, APOD
